Organism: Homo sapiens
Source: KnockTF
Method: differential expression after knockdown or knockout of a transcription factor or cofactor; direction is not given

Most changed genes, in the source's order (500):
SNORA40, OR2A20P, PKHD1L1, EGR3, NRIP3, LAMA2, CHRNB4, DNMT3L, ADAM28, RAB3C, STAG3, DLGAP3, MYLK3, HBG2, JAKMIP2, EYS, NAV3, CALN1, LSAMP, KEL, PDGFRA, KCNK2, PLCB2, PRKCB, VSIG1,
GPR179, DPEP2, NAALADL2, TSHZ3, ENAM, GPR61, LRRC36, SLIT3, PRSS22, SSTR1, MFAP4, SLC17A8, ARHGAP8, SLC5A2, TLE2, PCLO, TLX2, SYNPR, GLI1, CPA5, FHAD1, ANKRD44, RASGRP3, TRIM7, SELE,
CCN3, SYCP3, TRPM8, SATB1, ATP8B4, MYO18B, MAG, TULP2, PLA2G2A, GUCY2C, PPP1R16B, TBX18, ADORA2A, ARHGEF6, CIMAP1D, CEACAM22P, BAAT, PYGM, ADAMTS17, TJP3, GABRR2, UGT1A6, CNDP1, PRR22, TUBA4B,
SLC7A11, SLC5A11, B3GNT5, FIBCD1, ELMO1, FA2H, ZFP91-CNTF, NLRC4, P2RX3, AANAT, PTPRD, HES7, ZP3, SLC16A6, IL15RA, FANK1, DNASE1L2, NKG7, PLCD4, IFI44L, DES, ST8SIA5, EGR2, IYD, LAMP3,
LAMB4, TLX1, P2RX1, CRISPLD1, TEX14, LIN28A, PRR5L, HIC1, ALS2CL, ATP8B5P, CCBE1, LRRK2, VGLL3, MEG3, ANGPT2, TRIP6, CXCR3, WFIKKN1, KCNN2, CFAP157, TDRD12, SCN5A, ACTR3C, EGF, RGS11,
TMEM200A, FADS6, CC2D2B, HIF3A, SLC22A7, TCN1, AP3B2, NR4A3, RADIL, PKIA, CARNS1, TSGA10IP, CIITA, USH1G, CAV2, UNC93A, CLIP4, TMEM105, HOXB7, BCL2A1, SHD, HYDIN, IL4I1, LIME1, SLC26A5,
NKX3-2, C1orf21, CHAC1, SLC35F3, OTOAP1, DGKH, ENTPD8, VSX1, SLC8A2, IL2RG, VXN, MAK, RASGEF1C, LYPD5, TAL1, FAM89A, NOXA1, ANKRD1, TENT5C, APOLD1, CDH9, APOC3, MYH7B, FPGT-TNNI3K, CLEC10A,
TRAF3IP3, RIPOR3, NEBL, NID2, SNPH, FNDC11, FGL2, COX4I2, GCM1, CYP2C8, FGF2, RBMS3, CRB2, FAM124A, GUCY1A2, KCNJ9, BDKRB2, PKHD1, HCLS1, DCHS2, LOC93432, KRT23, H2AC18, LAIR2, NPTXR,
KIF1A, KRT13, TSPOAP1, WNT9B, CCL5, NINJ2, RASL11B, COL5A1, EMX1, KCTD19, DPF3, RFPL3S, DCST2, MCTP1, CALB2, PCSK9, C19orf33, GFAP, SCN2B, MARVELD1, GARIN2, PPM1E, CPEB1, FAM99A, SLC67A1-AS,
SLC28A1, C1orf54, GPC5, RLBP1, KRTDAP, NYNRIN, KISS1R, XPNPEP2, MEF2C, FAIM2, ASB16, IHH, CCIN, LOC100128164, PRKCG, CNGB1, ARAP2, EPN3, CNTNAP2, DRD4, CCDC110, TAGLN3, DIO1, LOC100130950, KRT12,
FGFBP2, ESPNP, TMPRSS6, MUC5B, CHRND, FCRLB, ME3, KIF6, RARB, SLC22A25, MFAP3L, RTN1, GMFG, IL18R1, TNS4, NOS2, SFRP1, XG, KIAA0319, HABP2, ZFYVE28, PGLYRP2, BICDL2, COL6A3, KCND3,
NEGR1, RIMS2, PXT1, DAND5, GIPC3, ABCA13, SSC5D, CYRIA, NRAP, PCDHA9, CCL27, ANKRD36BP2, POU5F2, UNKL, C8A, TNNT2, FLACC1, NR1I3, ZNF423, CD52, RASA4, COMP, STAC3, GGT5, LIM2,
CAPN9, CAPN11, MPPED1, AP1M2, FBXO39, EPHB3, C5AR1, LGALS7, GPHA2, IQSEC2, CA2, FOXD4L5, INHA, AREG, FAM99B, LOC200772, LINC02880, EDN1, LAG3, LOXL1, CYP2C18, RHBDL3, CLMB, H1-4, HLA-DOA,
MTRNR2L8, WFDC2, MAB21L4, PEX7, UGT2B15, ZCWPW2, GNMT, CMYA5, EREG, CTNNA2, ESRP1, EPSTI1, SLC22A4, PSG1, CLDN23, RTL1, MICAL2, CD79A, APOA4, OTC, ANKRD55, HSPB7, TMEM121, ITGB7, PPIL6,
PNLIPRP2, LY6D, SERPINE2, APBB1IP, RPH3A, TLL2, TNFSF13B, ACVR1C, PREX1, RFTN1, ATP8A2, MYO1F, SYTL5, ADORA1, KATNAL2, KLK2, CHRM4, COL25A1, DNM3, SYCE1L, PCDHGA12, POLR2J2, ITGA10, CYP8B1, CFAP263,
FCGBP, SLC16A2, PLIN1, TANC2, RAB43, MT1G, TMEM132B, SPTBN4, FGFR2, CCN1, EGR1, KLHL4, PAG1, SH3BP5, GABBR2, SDSL, FBXO27, HBA1, TBX10, DAPK2, DPYSL3, OBSCN, SLC16A9, FAM153A, SLC34A3,
PAEP, FBLN5, APOA5, UPB1, TMEM17, TTC41P, FRMPD2, FADS2, MSMP, CLDN14, LOC153684, SCARNA13, GLTPD2, WFDC3, MYH15, GFI1B, HPSE, PSG4, ASB4, PRDM16, SNED1, PLEK2, PPP3CA-DT, PDK4, RLN1,
TBC1D3B, FSIP1, BEND6, ADAMTSL3, CFAP184, FUT1, GCGR, FUT2, C6orf141, SSTR3, ACY3, NEU4, GRAMD1C, REEP1, VDR, FMOD, OVOL2, FAM131C, WNT7B, KRT17, AURKC, TMEM156, PSG3, PLA2G3, ETV1,
KIF26B, ATP1B2, DDC, FAM174B, DGAT1, CDC42EP5, GSTA2, TCP10L2, PDLIM2, PTHLH, BEX2, AKR1C2, HEATR4, CDKN2B-AS1, UROC1, USP50, ERC2, NAALADL1, SYTL2, CORO2B, IL12A, MYO1A, SNAI2, VIM, TNFRSF1B,
CDH10, PTPRN, NOTCH3, SEMA3C, OSBPL6, AFM, IGSF9B, IL10RA, GRIN3B, CD160, KLHL29, TECTB, GJA3, BCL11B, PTPRB, PTPRE, ALOX5AP, CHI3L1, COL4A2, HEY2, ARHGEF4, HECW2, BMPR1B, ZIC5, LYSMD2

Perturbed factor: XRCC5 (DataSet_02_114)
